Organism: Homo sapiens
Source: Harmonizome dataset LINCS L1000 CMAP Chemical Perturbation Consensus Signatures
Set type: small molecule perturbation
Association: gene-small molecule associations by differential expression of gene following small molecule perturbation
Measurement: gene expression by L1000 assay

Increased expression (284):
LILRP2, GPR18, EXT1, ANGPT1, SAMHD1, UCP1, INSL3, CD48, PAX1, TES, SOCS3, LGALS2, TM9SF4, NCDN, ITGAL, WNT16, RBMS3, ZNF544, HSD17B3, C1QTNF1, AGBL5, BIRC5, LRRN3, ST3GAL4, COTL1,
UROS, NR1H2, NEFH, DHPS, RPRM, SNTG2, GVINP1, APBB1IP, CTAG2, RIMS2, APOBEC3A, CDKN3, SOCS7, TTLL1, MRPL2, MEST, ADAMTS8, CCL21, AOX1, GRTP1, RTN2, BCAS3, IFITM2, SLC12A6, CFP,
HS3ST3B1, GLOD4, RARA, NTAQ1, TRPC3, ATP8A2, EXTL1, ABO, MRPS15, TRAT1, MIS18BP1, RASGRP2, EMC1, SUPT4H1, DRG2, ROBO4, PLEKHO1, TBC1D29P, GZMM, NHP2, SSBP3, SCN1B, PADI4, SPANXD, MRPL49,
FEZ1, HSPB6, ILRUN, SAC3D1, TMEM222, MTSS2, DDX6, RPH3A, VASP, MEGF9, NCOA2, CD1D, MYL9, PIAS2, NID1, IFITM3, TAF11, PRR15L, TXNL4B, ICOS, ZNF442, HCN2, ADSL, HMGCL, STK10,
CADM3, TNNT1, FUT1, FRS3, MSRB2, GADD45A, VAX2, PARP11, PRKAB2, POLR2F, MYL5, GDF11, S100A13, TNP1, C8orf33, KIAA0319L, CPSF4, PNMA1, USP9Y, CD79B, KCNJ3, SNCG, AP2S1, PPP2R1A, MYBPH,
OGFRL1, ZNF669, TAF1C, FYN, BMP8B, ERI3, SCN7A, RIT2, PKN1, ADGRA2, CALB2, FXYD7, IFITM1, GRIN1, CR2, GALNT8, ART1, CD7, MYH3, EMILIN2, SIKE1, LEPR, VIPAS39, TASL, RWDD1,
SIPA1, TRMT112, CA5BP1, CD300A, STX8, GATD3, RAB8B, CADM4, PMS2P4, SIRPG, MEA1, GADD45B, ACOT8, APAF1, KIT, CNGB3, ECSIT, FFAR3, SH2D3C, SLC2A4RG, YWHAE, OTOR, SUCLG1, TUBD1, HMGN2,
TRIM3, DDX41, HABP4, SMG6, CD101, RGN, ABCB9, RGS3, KEL, SUPV3L1, MAL, MRPL48, SYNGR1, GCDH, CD19, CDC14A, MYO1F, CCDC106, TNF, ATP4A, AAMDC, PRAMEF10, HTR3B, RAB30, KLHDC3,
SLC8A1, SHOX2, ATPAF2, THYN1, ANXA6, LSP1, MRPL44, MECR, DCLK1, RBFOX1, FGF21, APOBEC3G, COL19A1, OBP2A, CBLIF, SELL, SLC2A8, ABCB11, WASF1, SLC35A5, CCNE1, IPCEF1, SIX1, H2AC18, ITGA8,
EIF2B3, REEP5, TNNI3K, RRAS, PPP1R17, SCN10A, TFE3, MMP17, SIX3, DUSP21, EFNA2, NDRG3, OSM, HAPLN2, ENTPD5, ANAPC2, UFM1, EMC9, AUNIP, RNASEH2B, EIF1AY, PTTG1, NDUFS8, PAK1IP1, MARCKSL1,
ICAM4, ZAP70, PVR, TMUB2, UBE2S, PRKG2, GABRA3, CA11, PSMD5, CA10, ESRRB, S1PR4, POP4, ELP6, BIN2, LYRM4, ETFB, TTTY15, TNFRSF1B, IRF2BP1, NABP1, SOCS2, NR4A2, TEX28, NIPSNAP1,
GP9, XAF1, KRT23, CFHR5, HBD, MAGOHB, GPR45, B3GAT3, ACAP1

Decreased expression (237):
IL13RA1, CDK2, MAN2B1, VAMP7, PER2, IKBKB, AP3B1, IRS1, RAI14, SHTN1, SRPK1, PLCH1, LRRFIP1, INPP1, PLEKHA1, PTPRR, DUSP4, SH3BP5, LAD1, MOK, EFNA1, ANXA11, NOS1AP, SEC24B, SMARCC1,
PDXDC1, AFF1, SLCO2B1, RPL23A, ZDHHC11, ARPC2, TCIM, GORASP2, MST1R, RTN4, HELLS, GK3, PSMD11, CUX1, IQCK, SIRT7, GDPD2, THOC2, CLPX, TRIP11, RNF111, GARRE1, RASA4, UPF3B, ANKLE2,
PIK3C2B, WASF3, ANKRD17, RPGRIP1L, KIF24, BHLHE41, MAFG, WDFY3, SERINC5, PNMA2, MCM3AP, ANO1, SLC38A10, GOSR1, LRBA, ABCC5, SLC35G2, FANCI, BTAF1, WNT2, RASA2, DIP2C, RGL2, POLR1C, INTS14,
NGRN, SEPTIN10, CX3CL1, SLC16A6, CIB1, CHAF1B, SPRED2, CNOT1, ALOX12, RALGPS1, NFATC2IP, AMFR, PON2, RBBP6, L3MBTL1, PER3, APOL1, PLAU, DNAJC22, GGA2, PCDHA9, DOCK4, CCL13, TMBIM1, TRIP12,
STX2, STX4, FPR3, USP20, SEMA4A, SLAMF8, BCL10, VPS33B, FGD6, LRIG1, ACO1, DPP8, STX16, LINS1, KCNA4, NPHP4, ARHGAP32, POF1B, INSR, FRYL, NFX1, UBE2A, RUFY2, TNKS2, USP47,
UBE3C, LRP4, USO1, SPP1, TCEAL9, VPS13C, PMS1, TOX3, KNTC1, IPO13, UNC5B, CNTLN, PRRC2C, CCL18, TAF1D, CASK, CCNT2, IQSEC2, NUDT9, CYP3A5, PSME3IP1, ADPGK, LAMA3, POGK, RPL37,
CYFIP1, RPL4, MYO1E, WEE1, CCL22, LIG4, ADAM8, RBMS1, PIAS1, VPS54, ZSCAN32, EDRF1, FA2H, RPL41, GSPT1, TMEM164, DST, ZNF274, USP12P1, FYCO1, FGB, PRR13, MFSD12, PRDM10, SNX13,
HNRNPDL, MDFIC, ZNF107, EIF6, GAREM1, RNH1, TAX1BP1, DENND4C, TRIM27, SLC25A5, EIF4G2, ZC3H13, MOCOS, PCDHGB5, TOM1L1, MAB21L4, SMARCC2, MFSD6, DCLK2, SHB, SLC7A11, MREG, NOL4, FSCN1, NT5C2,
CISH, CTSE, DAPK1, SYNE2, RGP1, PPM1A, NUP62CL, KATNIP, ARFGEF2, TRIM66, HNRNPA1, PPFIBP2, SLTM, TUT7, ATOSB, RPS2, LGR5, CCL17, XPO6, NEIL1, PLTP, MAGI1, RPS23, RAB29, UBQLN2,
ADGRG6, ZC3H7A, UBE3A, KRT1, PI4K2A, NPAT, PHLPP1, IL1R1, DYNC1H1, LHFPL2, USP9X, CYB5R2

Gene set: BRD-K54576503
